Gene set: Network-Based Prioritizing Hits Leveraging GSE70810 1
Species: Homo sapiens
Database: Enrichr library RNAseq Automatic GEO Signatures Human
Study: GSE70810
Set type: genes differentially expressed between conditions of a GEO RNA-seq study

Up-regulated or higher (250):
MAP4K2, QPRT, GNG11, RAC2, SHCBP1, AKR1C1, TP53INP1, IL6, ACSS2, NECAP2, MR1, ABLIM3, ARMCX2, ALDH3A1, DOK4, PHLDB1, CPA4, RAB5B, FBLIM1, IL7R, TRANK1, STING1, WNT9A, CCNG2, TUBG2,
TNFAIP3, COQ10B, TNS4, RELB, IFIT1, GBP1, DNAJC22, HAS2, BMF, DMBT1, PAPSS2, HRH1, RCAN1, SHANK3, RHOF, CSF2RA, CDC42EP2, DCLK1, ATOSB, AMIGO2, RPL18AP3, STARD4, CENPI, PRAG1, PLAT,
SDC4, CHMP5, EMP1, CDKN1A, KCTD10, KIAA1217, TNS2, TMT1A, DENND2B, CLIC3, PGPEP1, ESCO2, TRIOBP, SHB, ENO3, TPST1, RNF19B, IFIT3, RIGI, VSIR, PML, C5orf34, SSC4D, TNFAIP2, EPHA2,
MUC13, TFPI2, PPP2R5B, TUBB3, LBH, MBP, GDF15, HELZ2, TRIM38, CSPG4, NFKB2, ZFYVE19, KCND1, JUP, FN1, CLSTN3, SAMD9, ANXA1, MTHFR, PLEKHG4, SARAF, ARHGAP31, CCN5, DKK3, ORAI3,
COX6B2, CRIP1, NCKAP5L, TENT5B, ISG20, CYP24A1, TCIM, ELF3, TINAGL1, RASA4, CXCL8, THY1, S100A10, CRISPLD2, ITGA11, PHF1, PLK3, LINC03040, CHURC1-FNTB, STAT2, ACOX3, SERPINE1, C3, MEAK7, DUSP5,
CRB2, CREB3L1, PLEKHO2, BLCAP, PLCXD2, NACAD, MAP1B, ISG15, APOBEC3B, GDPD5, TOM1L2, LAMB3, HHAT, LAMA4, FGFBP1, GLIPR1, EFEMP2, IER5, TMOD1, C4B_2, DHTKD1, SPEG, IL18, IL32, DGKA,
CFB, PDGFRB, RHOC, RAET1E, CDKN2B, USP11, PCDH7, MALL, ANGPTL2, POLD4, GSN, SNAP25, TM2D2, TRPM3, ZNF511-PRAP1, NES, FBXO2, PTGR1, NEDD9, ATP2B4, COL16A1, DES, TP53INP2, EHD1, TGFB1I1,
PLAU, MATN2, ACSF2, CNN3, S100A4, RETREG1, ATOSA, C11orf96, TAX1BP3, S100A3, SELENBP1, AC004556.1, C1QTNF6, SLC67A1, CYLD, FDXR, HYAL1, CORO1B, MGLL, CAVIN2, NEU1, SAT1, IL10RB, MYORG, BIRC3,
CDK1, IL11, STRA6, DRAM1, PARP14, TUBA1A, IQGAP3, OSBPL7, GBP3, CDCA5, PTGES, MEGF6, SLC16A4, PDP1, CAPN5, KSR1, TLR4, IRF1, CALCOCO1, SAMD9L, DAAM1, TMEM59, MYADM, DDR1, LIF,
ECM1, TUBB2A, TGM2, IDI1, CREM, NCEH1, PDZD2, C1S, RAB30, CCN2, TGFBI, LIPH, OLR1, RPS6KA2, ETV5, KLHL7, BMAL1, ICAM1, SLFN5, OPTN, ANPEP, SH3GL2, IFI44, YPEL5, PPP1R3C

Down-regulated or lower (250):
UTP20, IER5L, CLUH, NR2F2, NOLC1, HK2, ALG3, XPOT, POLR3H, FARSB, RFLNB, TRA2B, PUS7, PYCR1, BEND3, TFAP4, GSE1, DIS3L, PTBP1, MID1IP1, EARS2, FKBP4, WDR12, TMEM109, NLN,
SMARCA4, KPNB1, POLR1B, LIG3, ACACA, FASN, SYNCRIP, UHRF1, TAF1D, FOS, E2F1, FJX1, BOP1, CDCA7, IRS2, DDN, ABCE1, FZD8, MOCOS, ADARB1, HSPA8, MAT2A, SORD, MTRR, HES1,
DPH2, SFPQ, PRMT3, WDR3, TCERG1, MEX3A, RNF182, FSTL3, HNRNPH3, SLC19A1, AGPAT5, ESRP2, INO80, ODC1, MXI1, UCK2, ANP32A, PGAM5, KLF9, GSPT1, LBR, YWHAG, MGA, SRSF1, NUDT3,
EEIG2, CAD, MTHFD1L, RCC1, PALS2, SGK1, TARS1, MAK16, POGK, NOL6, DHX15, NDC1, NUCLEOLIN, MCM6, TTLL12, UNG, FAM43A, ADAMTS1, SHLD2, RGCC, FUBP1, SOWAHC, NOP58, STAT5B, ISCA1P1,
CBX6, LDHA, SIGMAR1, AGO2, MDN1, EIF4A1, TFRC, NPM1, MTARC1, DUSP1, FAT1, SRSF7, GNL3, PTP4A1, CDCA7L, GATAD2A, ACTB, PRRC2C, ATF4, PDE3A, RRS1, IRF2BP2, LPL, ENTR1, SRSF2,
SLBP, CCDC86, HNRNPDL, DDX21, RP5-862P8.2, SLF1, TANC2, HGH1, DDIT4, MKI67, GREM2, WDR43, PUM3, POLR1A, QKI, NAT10, PCBP1, GART, LDLRAD3, MSH6, TSR1, DHX33, BCAT1, SLC6A6, VARS1,
WDR35, SET, SLC1A5, RRP1B, OLFM1, SLC3A2, RSAD1, LRFN4, HSP90AB1, DOT1L, NPR3, METRNL, STAG1, EPHA7, EIF4G1, FBN2, RRP15, WDR36, IGSF10, PLK1, SLC6A8, RPP25, PDK1, CUL4A, SLC39A10,
MCM5, SAPCD2, JAG2, ZNF469, MYBBP1A, SF1, CCT5, MRPS30, GEMIN5, IMP4, RPF2, TMEM201, H1-10, TWNK, HNRNPA3, RRP12, SOX12, RBM14, FAM111B, NOP16, CFAP97, MTAP, USP7, ECPAS, ECE2,
MCM2, MCM3, POLR3E, RRP9, HPDL, ZIC2, HNRNPU, FOXQ1, PTMA, SERBP1, CAPN15, RHOB, CDV3, NOP56, AMD1, XPO1, MCM7, ZNF146, MYC, BRIX1, LARP1, KCTD15, EGR1, DAZAP1, COQ8A,
LRFN1, RIF1, SLC7A5, HNRNPAB, PES1, TASOR2, DHX37, HIF1A, PPRC1, ASPNAT, LRRC58, DKC1, STIP1, RBM12, NFIC, KLF4, CH507-42P11.8, CNBP, SLC16A3, PABPC4, HNRNPR, SRXN1, FOXF2, COA7, PPAT
